# CHRM3 knockdown 96h HA1E

Organism: Homo sapiens
Source: Enrichr library L1000 Kinase and GPCR Perturbations
Set type: genes differentially expressed after knockdown, knockout, mutation or overexpression of the named gene
Resource: https://clue.io/

Up-regulated or higher (300):
TLX2, PRKDC, SRC, NEUROG3, EVX1, SCN10A, CHRNB4, SUPT16H, CLDN15, AP1G1, GUCA1B, FOXD3, CEP192, RRP8, PDCL, MLNR, HNF4A, HNRNPUL2, SLIT1, ZNRF4, PFKFB4, PEX16, IGSF9B, ZBTB1, XPC,
EXOSC2, CAMK4, WAPL, TTPAL, KMT2D, BRAP, PI4K2A, H3-4, MFAP3L, MGAT4C, C1orf35, CACNA1B, SENP2, PLEKHH3, ZFPL1, CHMP7, TRAF3IP3, PCYT1B, DCAF13, SAFB, HNF1A, FAM215A, EXTL1, LMTK2, TRIM15,
RGS14, PGK2, SSTR5, PBRM1, MYH13, PVR, MIA2, CDK13, PSKH1, AKT2, ELK4, DBH, KPNB1, NOLC1, FSCN2, SLC35C1, CUZD1, AMPD2, DDX52, GJC2, ANKRD36BP2, LMX1B, PGP, C2orf42, ABCB11,
CHRNA6, IGH, FFAR3, RCAN3, GLE1, PPARD, GSTZ1, PDX1, ADAM18, MPIG6B, PRDM13, CRYBB2P1, UBE2I, POLR2L, CLP1, CHRNA4, MYO7A, GHSR, LOC100507164, MAFK, DOK2, LINC02249, GSC2, SETX, POU3F4,
LOC100130741, TRA2A, SP2, CRYBA1, MGAT5, GARNL3, FBXW10B, GLRA1, OTUD7B, MECP2, CIRSR, GPR15, RAB14, TCP11L1, SPAG11A, ITPK1, MED27, PTPN21, HMOX2, KCNJ13, PPY2P, VAV2, EPHA3, DPF1, ZZEF1,
LAMA1, HNRNPH1, VCPIP1, UBASH3A, F2RL2, KIF22, LOC100130354, FAM182B, LPAL2, MAPK4, ULBP1, HNRNPU, AGAP2, CUL2, LOC440792, BAZ2A, IL12RB1, C14ORF56, DRD2, NLRP3, ACVR1B, MAPK8IP1, HAND2, FUBP1, SEMA3D,
AOC2, CR1, ZPR1P1, TONSL, CDKN2D, GABRG3, TREM1, GFRA2, DLC1, DKFZP434A062, OR7A10, NEU2, KRTAP4-7, CCDC93, NCKIPSD, DCAKD, KRT19P2, CPLANE2, DOCK5, SDHB, CCNJ, SRSF1, UBE4B, SNX29P2, COL4A3,
DUX4L8, MRM1, CYTH3, CEP76, MYO7B, ZSCAN2, CELF1, GTF3C5, KLHL20, LFNG, MAT2A, KCNG2, ZNF205-AS1, RRS1, FOXL1, ARL15, HOXB8, PALB2, LOC100129648, CHTOP, MLN, LINC03124, CABP5, NUP188, SPAG9,
TNFRSF4, MAP3K2, GPR25, IST1, OPRD1, TEDC2, NABP1, KIAA1654, GOSR2, AFF1, CDKL5, HLA-DRB4, GPR37L1, MED14, NDOR1, GTF3C2, MAPK14, ATXN7L1, OR7A17, TNKS, SUGP1, FNTB, NR6A1, KCNH4, SSTR1,
MBD2, UNC5C, KANSL3, AANAT, FSTL4, KIF25-AS1, RBBP9, SNTB2, PPIA, TRIM66, PPIEL, RUNX2, CASS4, LAMC3, GPR45, GJA3, HCN2, PTPRJ, ELOC, TGFB2, PLCB3, ZNF343, NOS1AP, ZNF200, NEK1,
DDX28, RPS28, RUNX1, ZFTRAF1, MTCH1, FAF2, MAST2, APC2, TSC2, KIF26B, GAGE1, SCRN3, CREBBP, ZC3H14, HNRNPA3P1, SLC6A2, PCM1, DDX42, DLX6, ADGRB1, ZNF335, PAX3, SHH, AMELX, KAT2A,
SYT5, GMEB2, SLC26A6, GRIK4, ZMAT5, DHX34, GPR107, PRDM8, MRPS12, SEC14L4, IKBKB, MLLT10, ADCY10, PACC1, CD40LG, DOT1L, SIGLEC8, ATXN3, FOXB1, S1PR2, EPB41L5, GALR2, HIC1, TUT1, FOXD2

Down-regulated or lower (300):
ACOT11 ACOX3 ACR ACRV1 ACVR2B ADAM20 ADAM5 ADCK2 ALKBH4 ALX3 ANAPC1 ANKMY1 ANKRD34C ANO2 APOBEC2 ARHGAP24 ARHGEF10L ATP1A3 ATP2C1 ATP6V1D ATP6V1G2 BCKDHB BCORL1 BID BLVRA
BRSK2 BUB1 C12orf43 CABP1 CACNB1 CACNG1 CAMK2A CAMKK2 CAND2 CASQ2 CAST CAV3 CBY1 CCDC57 CDC16 CDH15 CDH7 CEP162 CHKB CHRNB3 CIB2 CLOCK CRYGA CS CYRIB
DAB1 DENND6B DGCR8 DHDDS DIRAS2 DLG2 DLGAP2 DNAH2 DOC2A DPF3 DPY19L1P1 DUSP13B EFCC1 ELP4 EMSY EPO EPPIN EXOC3 EYA3 FAM149B1 FARS2 FBXO40 FCN2 FGF22 FGF3
FMO6P FOXJ2 FSTL1 GABRA1 GABRA6 GABRD GABRG2 GAD2 GGA3 GJA1 GJB4 GLB1L GNAO1 GNG13 GPATCH4 GPER1 GPR162 GPR21 GRIA3 GRIN2B GRM1 GRM7 GYS1 H2AP H4C6
HAUS5 HIF3A HPCAL4 HPS4 HRC HRH3 HS3ST3B1 HSPA12A HSPB2 IFNA10 IFNA14 IFNA21 IFNA4 IL21 IRAK4 IRF2BP1 KCNAB3 KCND3 KCNJ12 KCTD2 KIAA0408 KIR3DL3 KLF12 KLK15 KRT32
KRT37 KRT38 KRT83 KRT84 KYAT3 LAMA2 LARGE1 LAT2 LDB3 LIN7B LINC00474 LINC01587 LOC100131298 LOC100131510 LOC100294145 LOC100506469 LOC145678 LOC157627 LOC729164 LRCH3 LRRC37BP1 LRRC40 LRRC75B MAGIX MC5R
MED9 MEGF6 MICU1 MLYCD MMP27 MYF5 MYF6 MYH8 MYL4 MYOC MYOD1 MYOZ2 NDST2 NDUFA9 NME6 NOS1 NPY5R NPY6RP NRL NRXN1 NRXN3 NTRK3 NUDT7 NUP85 NUP93
OCLM OGFOD1 OR12D2 OR1A1 OR2B6 OR2H2 OR5I1 OR7C1 OR7C2 OR7E24 PACS2 PCCA PCMT1 PDE4A PGLYRP4 PHF24 PHTF1 PIGL PLAC4 POLDIP2 POLR3F POU6F1 PRAMEF12 PREX2 PRX
PSG1 PUS7L PVT1 PWP1 RAB3D RAP1GAP RAPSN RARG RASGRF1 RBM48 RHO RHOBTB1 RHPN1-AS1 RIT2 RNF2 RNF216 RNF31 RPL18 RPL9 RPS29 RPS3A RTN2 SAGE1 SAP30BP SCAND2P
SCN1B SCNN1G SERPINB13 SGCG SIPA1L3 SIRPB1 SLC12A5 SLC19A4P SLC1A6 SLC22A13 SLC6A5 SLC8A2 SLC8B1 SNCB SPAM1 SPG21 SRPX2 STAT5A STX8 SULT4A1 SUOX SYDE1 SYN2 SYNC TAAR3P
TACR1 TACR2 TARS2 TAS2R4 TAS2R8 TBC1D29P TBCD TBX1 TBX4 TBX5 TBX6 TCL6 TIMELESS TMC7 TMEM151B TNNI3K TP53I11 TRAPPC9 TRIM48 TRIM62 TRIP4 TSPAN9 TSPY1 TTC21B TTC22
TTC38 TULP2 TXNRD2 TXNRD3 UCP3 UGGT1 WSCD2 XRCC1 ZBED4 ZBP1 ZKSCAN3 ZKSCAN7 ZNF135 ZNF235 ZNF276 ZNF280A ZNF287 ZNF358 ZNF606 ZNF629 ZNF639 ZNF710 ZNF74 ZP2 ZSCAN12
